Gene list: 14d TEO
Species: Rattus norvegicus
Database: Enrichr library TG GATES 2020
Set type: genes differentially expressed in rat or human cells and tissues after a compound
Resource: https://toxico.nibiohn.go.jp/english/

Genes (171):
Abcg5, Abcg8, Ablim3, Acot2, Acot3, Acsm2, Acsm5, Adh4, Adora2b, Afg1l, Ahctf1, Akr1b7, Akr1d1, ALDR5, Anp32a, Arhgef26, Atp6v0e2, Bcl6, Ca3, Cacna1f, Cavin3, Cbfa2t2, Ccdc167, Ccdc77, Ccng2,
Cdc42ep4, Cers6, Cgn, Chd1l, Cish, Cited2, Cmya5, Col1a1, Col1a2, Crem, CRXOS, Cry1, Csrp1, Ctr9, Cxcl1, Cyp1a2, Cyp2j4, Cyp4a3, Cyp51, Dact2, Dbn1, Ddah1, Efna1, Egr1, Lbp,
Eppk1, Erg28, Errfi1, Fbxo46, Fer1l5, Fgf21, Fmo1, Foxh1, Fxyd6, Gadd45a, Gadd45g, Gcnt2, Gldc, Gls2, Glyctk, Gnl3, Gpm6a, Gpr108, Gpt2, Gsta3, Gypc, Herpud1, Hes1, Icam1, Id3,
Ier3, Ier5, Inhba, Inhbe, Inmt, Ip6k2, Irf2bpl, Irf7, Isg15, Itgb5, Kcnk5, Klf10, Klf3, Lcn2, LOC100911033, LOC100912093, LOC102553917, LOC102555400, Lpin1, Ly75, Manea, Map2k6, Marveld1, Mcpt1, Mfsd2a,
Micu3, Mpzl2, Myc, Naprt, Nfil3, Nqo1, Nr0b2, Nr1d1, Nr1d2, Nrep, Nrg1, NUDT10, Olr59, Omd, Osgin1, P2ry2, Pabpc1l2a, Pawr, Pcca, Pde4b, Per2, Pf4, Phlda3, Plaat1, Plk2,
Plxnb1, Ppm1k, Ppp1r12a, Ppp2r1b, Pprc1, Prkab1, Proser2, Ptprf, R3hdm2, Rapgef4, Rcan1, Rnf125, Sds, Serpina7, Setd5, Sfmbt1, Skil, Slc10a2, Slc13a3, Slc13a4, Slc25a45, Slc27a5, Slc38a2, Slc4a1, Slc4a4,
Slco1a6, Sowahc, St8sia3, Stac3, Tle1, Tm7sf2, Tmem47, Tprn, Trib1, Trim24, Tsc22d1, Ugt2b1, Usp18, Vsig10, Wasf1, Zbtb1, Zfp217, Zfp354a, Zfp420, Zfp518a, Zfp68
